Set: BA-79-ZR48_0.1uM
Species: Homo sapiens
Database: Harmonizome dataset NIBR DRUG-seq U2OS MoA Box Gene Expression Profiles
Description: Dose=0.1uM, Caffeic Acid, 5-Lipoxygenase Inhibitors;HIV Integrase Inhibitors;Antioxidants targeting ALOX5 (Novartis, 689043)
Link: https://pubchem.ncbi.nlm.nih.gov/compound/689043
Set type: drug perturbation
Association: gene-drug perturbation associations by differential expression of gene following drug perturbation
Measurement: gene expression by RNA-seq

Increased expression (2):
- BLVRB (biliverdin reductase B)
- LDHB (lactate dehydrogenase B)
